Organism: Homo sapiens
Source: Harmonizome dataset LINCS L1000 CMAP Signatures of Differentially Expressed Genes for Small Molecules
Set type: small molecule perturbation
Association: gene-small molecule associations by differential expression of gene following small molecule perturbation
Measurement: gene expression by L1000 assay

Increased expression (28):
- 1060P11.3
- ANXA1 (annexin A1)
- ATG3 (autophagy related 3)
- BMI1 (BMI1 proto-oncogene, polycomb ring finger)
- CCL13 (C-C motif chemokine ligand 13)
- CCND2 (cyclin D2)
- CPS1 (carbamoyl-phosphate synthase 1)
- CSF2RB (colony stimulating factor 2 receptor subunit beta)
- DCPH1 (damage control phosphatase 1)
- GALNT1 (polypeptide N-acetylgalactosaminyltransferase 1)
- GSN (gelsolin)
- HOPX (HOP homeobox)
- KRT14 (keratin 14)
- LEPR (leptin receptor)
- NPR3 (natriuretic peptide receptor 3)
- PDZK1 (PDZ domain containing 1)
- PLAGL1 (PLAG1 like zinc finger 1)
- PLCB3 (phospholipase C beta 3)
- PTN (pleiotrophin)
- PTP4A1 (protein tyrosine phosphatase 4A1)
- RAB2A (RAB2A, member RAS oncogene family)
- SERPINE2 (serpin family E member 2)
- SLC27A3 (solute carrier family 27 member 3)
- SLC39A6 (solute carrier family 39 member 6)
- TNPO1 (transportin 1)
- TPSAB1 (tryptase alpha/beta 1)
- TPSB2 (tryptase beta 2)
- VAV3 (vav guanine nucleotide exchange factor 3)

Decreased expression (32):
- CD44 (CD44 molecule (IN blood group))
- IPO13 (importin 13)
- CAST (calpastatin)
- C6orf62 (chromosome 6 open reading frame 62)
- SRPRA (SRP receptor subunit alpha)
- PTPRO (protein tyrosine phosphatase receptor type O)
- CYBB (cytochrome b-245 beta chain)
- SPINK1 (serine peptidase inhibitor Kazal type 1)
- GPX2 (glutathione peroxidase 2)
- ADIRF (adipogenesis regulatory factor)
- RPS11 (ribosomal protein S11)
- KCTD12 (potassium channel tetramerization domain containing 12)
- THBS1 (thrombospondin 1)
- FHL1 (four and a half LIM domains 1)
- RCAN1 (regulator of calcineurin 1)
- DNTTIP2 (deoxynucleotidyltransferase terminal interacting protein 2)
- SYT1 (synaptotagmin 1)
- CA12 (carbonic anhydrase 12)
- MARCKS (myristoylated alanine rich protein kinase C substrate)
- ZNF91 (zinc finger protein 91)
- TXNIP (thioredoxin interacting protein)
- FN1 (fibronectin 1)
- TMSB15A (thymosin beta 15A)
- SPARC (secreted protein acidic and cysteine rich)
- PLEC (plectin)
- SERPINF1 (serpin family F member 1)
- COL6A1 (collagen type VI alpha 1 chain)
- LAPTM5 (lysosomal protein transmembrane 5)
- COL1A1 (collagen type I alpha 1 chain)
- COLEC12 (collectin subfamily member 12)
- TGFBR2 (transforming growth factor beta receptor 2)
- YWHAE (tyrosine 3-monooxygenase/tryptophan 5-monooxygenase activation protein epsilon)

Set: BRD-A14574269_-666_HEPG2_6.0_h_10.0_um
